# Zfp36l2_deficiency_GDS3574_153_mouse_E14.5 fetal liver

Organism: Mus musculus (genes given as human orthologs)
Source: Harmonizome dataset GEO Signatures of Differentially Expressed Genes for Gene Perturbations
Set type: gene perturbation
Association: gene-gene associations by differential expression of gene A following perturbation of gene B
Measurement: gene expression by microarray

Increased expression (218):
PRELP ZNRF1 SMARCAD1 STEAP4 RMI2 DLGAP3 CDKN1A BOK GOLGA2 TRPM5 GSTO1 TNFRSF18 AP5B1 IRF2BP2 MMP8 NMT1 ABCB9 NAPRT SACK1H GAA PFKP SDF2 MBIP CA7 TXN
CD14 ANTKMT EGLN3 SNAP23 NAA35 CRTAP TRMT10C CAMP OAS1 LINGO1 CD74 DCAF8 ARL15 ARPC5L PRSS8 ARHGAP35 LRFN3 LIN9 TRIM3 IER5L CARD10 SMAP2 PACSIN3 KLC3 SLC16A7
DONSON ADPRH TRMT112 ANXA1 RETREG1 SLC20A2 BRI3 MAN2C1 RCC1L FOXJ2 BCORL1 SIRT6 UACA PLG DNAI1 PITHD1 RILPL1 ZNF408 C2CD4B IFT20 USP32 CDK18 QTGAL PTPDC1 PSME3IP1
EXOSC10 KCNJ10 TMEM43 KATNAL2 UBR3 NDUFB2 ATP6V1F DYNLL1 PEX5 RPL23 PLEKHO1 ATP5F1A ADSS1 SMYD3 HLA-E HS2ST1 FMO2 PFKFB4 MSR1 RIN2 PGLYRP1 XDH TTLL6 SNX20 ASAH2
LCN2 SF3A3 PDLIM5 CXCL10 ARL13B P4HA2 POLR2C OLFM4 GABRB2 MIPEP ZXDB SLC45A3 KSR1 PDE1A PEX5L TMEM59 SYT8 COMMD3 LGR4 PTPN3 PTPRU NCF1 PRSS41 LYZ DDX47
RAG1 SEPTIN2 LIPT2 IRGM NKX1-2 CCDC126 GATAD2A ANKRD39 SDC4 RSAD2 MRPS2 MAP3K20 B3GALT4 TRIM71 NDUFS3 STAMBP LEO1 ZNF317 CSF2RB LMNB2 PTPN13 LPCAT2 CBX7 EPHA5 ABCA4
YME1L1 GREM1 SNRPB CP MESD NAGK HP WDR86 RPL31 CCNE1 IRAK2 CRLF3 NR2F1 ALDH3B1 MYZAP CAMKK1 METTL14 UBE4A EIF4G1 ARHGEF4 CFHR1 BTBD1 TLX2 TUFM KREMEN1
KATNIP SKA3 SLC16A4 HDC CTBS RRP9 PLEKHO2 LTF ORC4 CD19 GJC1 PCBP1 IGSF5 PPP4C MOCOS ATP5PB EPX FLII FLT1 SLC7A4 ATOSA CXCL2 SOD1 OPN3 PIBF1
LYST NPC1 WDR47 OSBPL3 MMP24 NOS3 OPRL1 MYO9B NSD3 TRAFD1 TFF3 PLXNB2 TRPS1 ARID5B DIPK1A GDPGP1 CYP2U1 NT5C

Decreased expression (261):
ACER1 ACYP1 ADCK2 AHCY AKAP5 AKIRIN2 AKT1S1 ALDH5A1 ALOX12 AMMECR1 ANGPT1 ANKRD1 ANXA7 APEX1 APLF APPBP2 ARL6IP1 ARSK ASCL3 ATRN BCL2L12 BHLHA15 BRD9 C1QTNF4 CAAP1
CAPN3 CAPZB CARMIL3 CCDC80 CD83 CDH3 CDK5R1 CDYL2 CENPC CFL2 CLDN11 CLPS CMBL COL12A1 COQ10A COQ8B CRIP3 CSE1L CSNK1G3 CST7 CST9L CWF19L2 DARS1 DDRGK1 DDX55
DDX59 DEF6 DHRS3 DHRSX DIS3L2 DNAJB5 DNAJC28 DOT1L DTD2 DYM DZIP1 EDF1 EEF1A2 EIF2B4 EIF5A EPHA1 ERP29 ETHE1 EVC2 FAM181B FBXL14 FBXO32 FGF1 FOXJ1 FZD4
GBP3 GKAP1 GOLGA4 GOLM1 GP1BA GP1BB GP5 GP9 GPN2 GYS1 GZF1 HESX1 HM13 HNRNPH3 HOMER3 HOXA1 HOXA3 HS3ST6 HSD3B1 HTATSF1 IDE IFT56 IK IMP4 INSYN2A
IQSEC1 ITGB3 KIAA2013 KLF12 KLHDC8B KLK3 LMO4 LOC100129361 LPCAT3 LRP10 LRP4 LRRC39 LRRCC1 LRRIQ3 MAPK8IP1 METTL3 MICOS10 MINPP1 MPC1 MRPL1 MRPS5 MSI2 MSL3 MUTYH MXD1
MYO1A NDUFA2 NFATC2 NKD2 NRAP ODAD2 OTUD1 PABPC4L PAK1 PALM2AKAP2 PBX3 PCBP3 PCED1B PDCD1LG2 PDGFB PEBP1 PF4 PGPEP1 PITPNM2 PKIA PKIG PLEKHH2 PLIN4 PLIN5 POLQ
PPFIA1 PPP1R35 PPP4R4 PREPL PRKCA PRKCQ PRKD3 PSMA3 PTDSS1 PTGDS PTPRN RANBP1 RASGEF1A RBMX2 REG4 RFX7 RGS18 RIDA RNF214 RPL15 RPS17 RPS3 RPTN RRM2 RTN3
RUNX2 SARS2 SBNO2 SCN11A SCOC SEC24C SERINC3 SERPINB2 SFTPB SHH SIPA1 SIPA1L3 SLAMF1 SLC1A4 SLC22A6 SLC25A42 SLC27A1 SLC35A4 SLC35B4 SLC35D3 SLC44A1 SNX14 SNX18 SOWAHA SPATA17
SPATA3 SPCS3 SPEF1 SPEN SPG11 SPIN4 ST18 STAG1 SUCLG1 SUMO3 SUZ12 SYCN SYNC TAC3 TAF1C TARDBP TBC1D8 TBCB THRAP3 TIMM13 TIPRL TMED8 TMEM106A TMEM144 TMEM207
TMEM208 TMEM278 TMEM64 TNFRSF11B TNFRSF21 TNNT1 TPBG TREML1 TRIB1 TRIM24 TRPV6 TSGA10 TTR TUBA1A UBE3C UBXN1 UFD1 UGT2B7 UQCRC2 USP26 UTP3 UVRAG WDR20 WEE2 WRAP53
WWOX XPO7 YEATS4 YIPF4 ZDHHC2 ZFP36L2 ZNF32 ZNF397 ZNF445 ZNF462 ZNF846

Study: GDS3574
Link: http://www.ncbi.nlm.nih.gov/geo/query/acc.cgi?acc=GDS3574
